Organism: Homo sapiens
Source: Enrichr library LINCS L1000 Chem Pert
Set type: genes differentially expressed after treatment with a drug or compound
Resource: https://clue.io/

Up-regulated or higher (112):
- BABAM2 (BRISC and BRCA1 A complex member 2)
- KLHL21 (kelch like family member 21)
- ADCY9 (adenylate cyclase 9)
- LINC03124 (long independently transcribed non-coding RNA 3124)
- DENR (density regulated re-initiation and release factor)
- HSPH1 (heat shock protein family H (Hsp110) member 1)
- ACTB (actin beta)
- ZNF586 (zinc finger protein 586)
- ENSA (endosulfine alpha)
- CYP51A1 (cytochrome P450 family 51 subfamily A member 1)
- CTTN (cortactin)
- ABHD6 (abhydrolase domain containing 6, acylglycerol lipase)
- TLK1 (tousled like kinase 1)
- CEP68 (centrosomal protein 68)
- GHITM (growth hormone inducible transmembrane protein)
- H2BC8 (H2B clustered histone 8)
- NRTN (neurturin)
- FUBP1 (far upstream element binding protein 1)
- COQ8A (coenzyme Q8A)
- CACNA1G (calcium voltage-gated channel subunit alpha1 G)
- IL2RB (interleukin 2 receptor subunit beta)
- VAV3 (vav guanine nucleotide exchange factor 3)
- EYA2 (EYA transcriptional coactivator and phosphatase 2)
- PHGDH (phosphoglycerate dehydrogenase)
- CLDN15 (claudin 15)
- BRD4 (bromodomain containing 4)
- ZXDB (zinc finger X-linked duplicated B)
- CD80 (CD80 molecule)
- CACNA2D2 (calcium voltage-gated channel auxiliary subunit alpha2delta 2)
- ALDOA (aldolase, fructose-bisphosphate A)
- CALM1 (calmodulin 1)
- EMX1 (empty spiracles homeobox 1)
- ZXDC (ZXD family zinc finger C)
- MELK (maternal embryonic leucine zipper kinase)
- CDC5L (cell division cycle 5 like)
- DTL (denticleless E3 ubiquitin protein ligase adapter)
- ARHGEF18 (Rho/Rac guanine nucleotide exchange factor 18)
- TCEA2 (transcription elongation factor A2)
- COL4A3 (collagen type IV alpha 3 chain)
- AK2 (adenylate kinase 2)
- PRL (prolactin)
- DHFR (dihydrofolate reductase)
- FSTL3 (follistatin like 3)
- ACP5 (acid phosphatase 5, tartrate resistant)
- CACTIN (cactin, spliceosome C complex subunit)
- CBFA2T2 (CBFA2/RUNX1 partner transcriptional co-repressor 2)
- FOSL2 (FOS like 2, AP-1 transcription factor subunit)
- KDSR (3-ketodihydrosphingosine reductase)
- NREP (neuronal regeneration related protein)
- CCT6A (chaperonin containing TCP1 subunit 6A)
- CD8B (CD8 subunit beta)
- LAIR1 (leukocyte associated immunoglobulin like receptor 1)
- KRT10 (keratin 10)
- ADK (adenosine kinase)
- CLU (clusterin)
- PKP3 (plakophilin 3)
- C1orf35 (chromosome 1 open reading frame 35)
- CCZ1 (CCZ1 vacuolar protein trafficking and biogenesis associated)
- DDR2 (discoidin domain receptor tyrosine kinase 2)
- ARIH1 (ariadne RBR E3 ubiquitin protein ligase 1)
- GGCX (gamma-glutamyl carboxylase)
- BEX4 (brain expressed X-linked 4)
- DICER1 (dicer 1, ribonuclease III)
- LINC00574 (long independently transcribed non-coding RNA 574)
- CRYZ (crystallin zeta)
- IQGAP1 (IQ motif containing GTPase activating protein 1)
- ALDH9A1 (aldehyde dehydrogenase 9 family member A1)
- TFDP1 (transcription factor Dp-1)
- TAX1BP1 (Tax1 binding protein 1)
- GRM4 (glutamate metabotropic receptor 4)
- HIGD1B (HIG1 hypoxia inducible domain family member 1B)
- NTRK2 (neurotrophic receptor tyrosine kinase 2)
- MAPKAPK5 (MAPK activated protein kinase 5)
- CHKB (choline kinase beta)
- GNG5 (G protein subunit gamma 5)
- ABCC6 (ATP binding cassette subfamily C member 6)
- PAF1 (PAF1 component of Paf1/RNA polymerase II complex)
- PPP1R7 (protein phosphatase 1 regulatory subunit 7)
- CLEC1B (C-type lectin domain family 1 member B)
- ADAMTS8 (ADAM metallopeptidase with thrombospondin type 1 motif 8)
- IDE (insulin degrading enzyme)
- NRSN2 (neurensin 2)
- DMWD (DM1 locus, WD repeat containing)
- EPOR (erythropoietin receptor)
- CETN1 (centrin 1)
- PPARG (peroxisome proliferator activated receptor gamma)
- GRM1 (glutamate metabotropic receptor 1)
- FFAR2 (free fatty acid receptor 2)
- CLN5 (CLN5 lysosomal BMP synthase)
- ABCF3 (ATP binding cassette subfamily F member 3)
- EPAS1 (endothelial PAS domain protein 1)
- AMELX (amelogenin X-linked)
- ZNF589 (zinc finger protein 589)
- BAIAP2 (BAR/IMD domain containing adaptor protein 2)
- PAGR1 (PAXIP1 associated glutamate rich protein 1)
- EFCAB11 (EF-hand calcium binding domain 11)
- BSPRY (B-box and SPRY domain containing)
- B3GNT3 (UDP-GlcNAc:betaGal beta-1,3-N-acetylglucosaminyltransferase 3)
- CGREF1 (cell growth regulator with EF-hand domain 1)
- SPRED2 (sprouty related EVH1 domain containing 2)
- CCKBR (cholecystokinin B receptor)
- AOPEP (aminopeptidase O (putative))
- CNDP2 (carnosine dipeptidase 2)
- ATP8B2 (ATPase phospholipid transporting 8B2)
- COMMD4 (COMM domain containing 4)
- BFSP2 (beaded filament structural protein 2)
- MIA2 (MIA SH3 domain ER export factor 2)
- TOP2A (DNA topoisomerase II alpha)
- F7 (coagulation factor VII)
- DPH5 (diphthamide biosynthesis 5)
- DMRT1 (doublesex and mab-3 related transcription factor 1)
- FERMT2 (FERM domain containing kindlin 2)

Down-regulated or lower (145):
- ACOT9 (acyl-CoA thioesterase 9)
- TRIB1 (tribbles pseudokinase 1)
- ARSJ (arylsulfatase family member J)
- DPP6 (dipeptidyl peptidase like 6)
- H2AC6 (H2A clustered histone 6)
- ACTB (actin beta)
- TENT4A (terminal nucleotidyltransferase 4A)
- DNAJC9 (DnaJ heat shock protein family (Hsp40) member C9)
- CAPN2 (calpain 2)
- AGK (acylglycerol kinase)
- THAP11 (THAP domain containing 11)
- AKAP13 (A-kinase anchoring protein 13)
- GUCY1A2 (guanylate cyclase 1 soluble subunit alpha 2)
- CETN3 (centrin 3)
- HPCA (hippocalcin)
- ALOX12 (arachidonate 12-lipoxygenase, 12S type)
- GTF2E2 (general transcription factor IIE subunit 2)
- CDC42EP2 (CDC42 effector protein 2)
- ATN1 (atrophin 1)
- CDC16 (cell division cycle 16)
- GIP (gastric inhibitory polypeptide)
- ABAT (4-aminobutyrate aminotransferase)
- ATXN7L1 (ataxin 7 like 1)
- HEMK1 (HemK methyltransferase 1, mitochondrial release factors N(5)-glutamine)
- CPE (carboxypeptidase E)
- DKC1 (dyskerin pseudouridine synthase 1)
- ADGRE3 (adhesion G protein-coupled receptor E3)
- PTPRF (protein tyrosine phosphatase receptor type F)
- BTN2A2 (butyrophilin subfamily 2 member A2)
- EIF3H (eukaryotic translation initiation factor 3 subunit H)
- TRAM2 (translocation associated membrane protein 2)
- PTK2 (protein tyrosine kinase 2)
- GABBR1 (gamma-aminobutyric acid type B receptor subunit 1)
- PSMG1 (proteasome assembly chaperone 1)
- ARL4A (ARF like GTPase 4A)
- CNOT4 (CCR4-NOT transcription complex subunit 4)
- AGFG1 (ArfGAP with FG repeats 1)
- PTPRC (protein tyrosine phosphatase receptor type C)
- ASPH (aspartate beta-hydroxylase)
- ALOX12B (arachidonate 12-lipoxygenase, 12R type)
- HMGCS1 (3-hydroxy-3-methylglutaryl-CoA synthase 1)
- GABRG2 (gamma-aminobutyric acid type A receptor subunit gamma2)
- AKR1B1 (aldo-keto reductase family 1 member B)
- GUF1 (GTP binding elongation factor GUF1)
- ANKEF1 (ankyrin repeat and EF-hand domain containing 1)
- IKBKE (inhibitor of nuclear factor kappa B kinase subunit epsilon)
- APOE (apolipoprotein E)
- BZW1 (basic leucine zipper and W2 domains 1)
- ITGA5 (integrin subunit alpha 5)
- H2AC4 (H2A clustered histone 4)
- DDX31 (DEAD-box helicase 31)
- MBNL2 (muscleblind like splicing regulator 2)
- APEH (acylaminoacyl-peptide hydrolase)
- FGF2 (fibroblast growth factor 2)
- GRIA3 (glutamate ionotropic receptor AMPA type subunit 3)
- ENDOU (endonuclease, poly(U) specific)
- HK3 (hexokinase 3)
- URI1 (URI1 prefoldin like chaperone)
- BCL6 (BCL6 transcription repressor)
- HTR3A (5-hydroxytryptamine receptor 3A)
- RFX5 (regulatory factor X5)
- CIAO3 (cytosolic iron-sulfur assembly component 3)
- CADM4 (cell adhesion molecule 4)
- CDCP1 (CUB domain containing protein 1)
- FLJ11292
- DOCK9 (dedicator of cytokinesis 9)
- SACK1E (scaffolding CK1 anchoring protein E)
- LOX (lysyl oxidase)
- SESN1 (sestrin 1)
- DOK1 (docking protein 1)
- TPD52L2 (TPD52 like 2)
- PSMB10 (proteasome 20S subunit beta 10)
- ARFIP1 (ARF interacting protein 1)
- KLHL35 (kelch like family member 35)
- PAICS (phosphoribosylaminoimidazole carboxylase and phosphoribosylaminoimidazolesuccinocarboxamide synthase)
- ARID5B (AT-rich interaction domain 5B)
- HNRNPAB (heterogeneous nuclear ribonucleoprotein A/B)
- AMD1 (adenosylmethionine decarboxylase 1)
- CCPG1 (cell cycle progression 1)
- AMBRA1 (autophagy and beclin 1 regulator 1)
- GAS7 (growth arrest specific 7)
- FTCD (formimidoyltransferase cyclodeaminase)
- CCT5 (chaperonin containing TCP1 subunit 5)
- PAK4 (p21 (RAC1) activated kinase 4)
- SHLD2 (shieldin complex subunit 2)
- KCNF1 (potassium voltage-gated channel modifier subfamily F member 1)
- CTTN (cortactin)
- C8orf44 (chromosome 8 putative open reading frame 44)
- GPATCH1 (G-patch domain containing 1)
- ACKR1 (atypical chemokine receptor 1 (Duffy blood group))
- ITFG1 (integrin alpha FG-GAP repeat containing 1)
- PANK3 (pantothenate kinase 3)
- LPGAT1 (lysophosphatidylglycerol acyltransferase 1)
- TIPRL (TOR signaling pathway regulator)
- ST3GAL5 (ST3 beta-galactoside alpha-2,3-sialyltransferase 5)
- FOLH1 (folate hydrolase 1)
- CHRNA4 (cholinergic receptor nicotinic alpha 4 subunit)
- UBE2A (ubiquitin conjugating enzyme E2 A)
- ATP6V0E1 (ATPase H+ transporting V0 subunit e1)
- GPR65 (G protein-coupled receptor 65)
- COBLL1 (cordon-bleu WH2 repeat protein like 1)
- GNA11 (G protein subunit alpha 11)
- CYP51A1 (cytochrome P450 family 51 subfamily A member 1)
- KIF14 (kinesin family member 14)
- TMEM158 (transmembrane protein 158)
- ATP6V0C (ATPase H+ transporting V0 subunit c)
- ACOX1 (acyl-CoA oxidase 1)
- ATP2B2 (ATPase plasma membrane Ca2+ transporting 2)
- CYLD (CYLD lysine 63 deubiquitinase)
- FER1L4 (fer-1 like family member 4 (pseudogene))
- GPX1 (glutathione peroxidase 1)
- PPFIA1 (PPFI scaffold protein A1)
- NPC1 (NPC intracellular cholesterol transporter 1)
- ME2 (malic enzyme 2)
- ARL1 (ARF like GTPase 1)
- GART (phosphoribosylglycinamide formyltransferase, phosphoribosylglycinamide synthetase, phosphoribosylaminoimidazole synthetase)
- ITGB4 (integrin subunit beta 4)
- IL1B (interleukin 1 beta)
- ANO10 (anoctamin 10)
- FCGR2C (Fc gamma receptor IIc (gene/pseudogene))
- IL16 (interleukin 16)
- MRPL19 (mitochondrial ribosomal protein L19)
- ITFG2 (integrin alpha FG-GAP repeat containing 2)
- UBE3C (ubiquitin protein ligase E3C)
- ARFGAP1 (ARF GTPase activating protein 1)
- PRPF18 (pre-mRNA processing factor 18)
- SMNDC1 (survival motor neuron domain containing 1)
- ASTN1 (astrotactin 1)
- EPS8L2 (EPS8 signaling adaptor L2)
- SKIC2 (SKI2 subunit of superkiller complex)
- MACF1 (microtubule actin crosslinking factor 1)
- NR2E3 (nuclear receptor subfamily 2 group E member 3)
- GFER (growth factor, augmenter of liver regeneration)
- ATP2C1 (ATPase secretory pathway Ca2+ transporting 1)
- C7 (complement C7)
- GPC4 (glypican 4)
- NCK2 (NCK adaptor protein 2)
- CASP1 (caspase 1)
- TNIP1 (TNFAIP3 interacting protein 1)
- TMEM242 (transmembrane protein 242)
- CAPG (capping actin protein, gelsolin like)
- CHMP6 (charged multivesicular body protein 6)
- ZNF10 (zinc finger protein 10)
- PVR (PVR cell adhesion molecule)
- FLNB (filamin B)

Gene set: CPC006 VCAP 24H-BRD-K41859756-10.0
